# Coexpressed Gene Module M19A From Cerebral Cortex PMID18849986

Organism: Mus musculus
Source: Enrichr library HDSigDB Mouse 2021
Set type: gene signatures collected for Huntington's disease research
Resource: https://www.hdinhd.org/

Genes (276):
Acp2, Acrv1, Adam19, Adamts9, Aff2, Aftph, Agfg1, Agpat2, Aipl1, Anxa7, Anxa8, Apoc2l, Apoc4, Ar, Arih1, Arl5a, Arnt, Art1, Asb1, Atg13, Atp6v1d, Avpi1, Bbof1, Bcl2l1, Bcs1l,
Cabyr, Catsperz, Ccdc177, Ccdc9, Cchcr1, Cd248, Cd33, Cd40, Cd80, Cdc50b, Cdk16, Cdk4, Ceacam2, Cfap74, Chrna5, Chrnb3, Chst4, Cks1b, Clcn5, Clp1, Cnr2, Cox10, Cpa2, Cped1, Cpn1,
Csn2, Csnk2a1, Ctnna1, Cwc25, Cxxc1, Cyren, Dct, Ddit3, Derl2, Dhx32, Dmwd, Dnpep, Drd5, E2f1, Edar, Eps15l1, Ercc6, Erp44, Exph5, Fancc, Fastk, Fbxw10, Fbxw2, Ficd, Fmo4,
Fxyd3, Fzd4, Gabrr1, Gabrr2, Gdf9, Gga1, Gigyf2, Gnrhr, Grk2, Grm6, Gsk3a, Hdac6, Hfe, Hgh1, Hmga2, Hnmt, Hoxc4, Hsf2bp, Ide, Ift38, Ift52, Ighmbp2, Il16, Il17rc, Il22ra1,
Inhbc, Iqck, Isg20l2, Itga10, Itpkc, Jak3, Katnip, Kdm6b, Kif2c, Klf12, Klf5, Klf7, Klhl20, Klhl9, Klk13, Klrg1, Krt2, Lat2, Lax1, Lima1, Lrch4, Lsm1, Ltbp2, Ly6g5c, Man1c1,
Man2c1, Masp2, Mb, Mbd2, Med8, Med9, Mettl1, Mfap5, Mia2, Mid2, Mief1, Mier2, Miip, Mknk1, Mlh1, Mlph, Mmp14, Mon2, Mpp3, Mrpl19, Mvk, Mxra8, Myo15b, Myo1a, Myo5c,
N4bp1, Nap1l4, Neurod2, Nfya, Noct, Nop2, Npy5r, Ntrk3, Nusap1, Ogfod2, Oxtr, P2ry4, Pabpn1, Pafah2, Pappa2, Patz1, Pax8, Pbrm1, Pcgf2, Pclaf, Pde3b, Pex16, Pglyrp4, Phf1, Pigl,
Pik3r5, Pkmyt1, Pla2g4b, Pla2g6, Plac8, Plscr3, Pml, Polr3e, Prkaca, Prkar2a, Prkd2, Prl, Ptcra, Pvr, Pxmp4, Qtman, R3hdm4, Rab36, Rabep2, Rad51d, Rad9a, Rala, Rassf7, Rbbp4, Rbm15b,
Rbm8a2, Rbmx2, Rif1, Rin1, Rmnd5a, Ros1, Rpgrip1, Rpp38, Rusc1, Sap25, Sash3, Scaper, Scn10a, Sema4g, Sema6d, Serpinb13, Sfswap, Shmt2, Siah2, Sirt3, Sirt5, Slamf1, Slc1a7, Slc22a4, Slc25a36,
Slc2a1, Slc38a7, Snap29, Snx13, Spsb1, Sptlc2, Sptlc3, Srsf10, Syne2, Szrd1, Tacr1, Taok2, Tbc1d22a, Tbc1d9b, Tbx6, Tctn3, Tdo2, Tgfb2, Thap4, Thbs1, Tie1, Tk2, Tmem74b, Tmpo, Tmprss15,
Trappc9, Trim10, Trim14, Trim38, Trmt2b, Tshb, Tspan32, Tspyl2, Ube2c, Ube2d1, Ube2g1, Ube2l6, Usp39, Vegfa, Vipas39, Vps11, Vps52, Vrk3, Vwa8, Washc3, Wdtc1, Wipi2, Wrap53, Wwox, Xpo6,
Yipf6

Study: PMID:18849986
